# GSE182680,GSE182683 5 V 9 DEXAMETHASONE HUMAN

Organism: Homo sapiens
Source: Enrichr library RummaGEO DrugPerturbations 2025
Set type: genes differentially expressed after treatment with a drug or compound
Resource: https://rummageo.com/

Up-regulated or higher (868):
FAM120A, CIB1, TYMS, CSTB, POLR3B, HEXIM1, ABCC5, PEBP1, MLLT6, FOXP4, ADAR, GSPT1, GRIPAP1, TSR1, SSRP1, GAL3ST4, ATRN, DOCK5, IP6K1, APLP2, CDK2AP1, GSE1, SNRPD2, ANKRD11, HNRNPA3,
POLR1D, SFTPA2, YARS1, PXDN, DNTTIP1, WASHC2C, PSME4, EIF4G1, DCAF1, YWHAB, SLC23A1, UTP4, ATP6V0A1, ZNF706, ENTREP3, IQSEC1, PRPF38A, TRIB2, PLXNA3, NLN, POLR1A, MBTPS1, DUSP6, NCOA5, RPS16,
DHX33, RNF10, PDE4DIP, PRCC, ATN1, HNRNPU, SNRNP200, JPT2, EIF2AK1, UPF3B, CBX6, ATP5MC1, RNF44, SEC16A, RNASE12, POLR3A, ABCF1, CIZ1, ZC3H4, LMTK2, IGSF9B, SPTAN1, TBC1D13, EIF4H, DTNBP1,
ECHS1, RNASE1, MKI67, CYB561D1, ITGA6, SLC39A7, GIGYF1, URB2, FBRS, TEX261, DDX17, SSU72, ZC3H13, SEM1, CELSR2, PTPRA, PARP14, ITGB1BP1, U2AF1, SYNGAP1, MAVS, TRIM25, ZNF598, RAPGEF1, ARHGAP17,
COPS6, DOCK9, CCNL2, EIF2B4, DDIT4, ICE1, DAXX, LARS2, PLSCR3, NCOR2, NFYA, RNF24, ENTR1, SETD1B, TERF2, SYPL1, NAA60, POLR1B, PPAN-P2RY11, NBDY, SMCR8, BCL7B, ARHGEF1, SRCAP, ADNP,
LRP12, WIPF1, PSMC5, PLAGL2, GATD3, GPATCH8, PRRC2A, NRARP, PFKFB2, SRP68, MCCC2, TRRAP, SCAF4, HMG20A, RPLP1, OAT, SUPT16H, RBM19, CD8A, SEC23IP, GOLM1, SCAMP3, GOLGA8A, PTPN23, RNASEH1,
CUL1, TNKS2, RFT1, ESPL1, MAP1S, LPCAT1, NRBP1, HIF1AN, TARDBP, MSL3, FKBP1A, SRRM1, TFCP2, MAT2A, ILF3, SF3B4, BICRA, TTLL4, FOXK1, NBPF1, YJEFN3, CD44, ABCF2-H2BK1, ARID1B, EIF3B,
B4GALT1, AP3M1, PSMD12, CDK11B, NXF1, POLE, GPR107, PARK7, QSOX1, SUPT6H, PPP1R10, DCTD, ACIN1, ATXN2L, USB1, FBXO41, BUD23, RAB7A, RAB43, STIP1, UQCRC2, YTHDF1, RANGRF, EYA3, PABPC4,
GRWD1, PMEPA1, NSUN2, NUP214, CDK12, STRN, SH3BGRL3, DMAP1, HS3ST3B1, ORAI2, GTF2I, TCEAL4, CERT1, MRTFB, KHDRBS1, HSPA5, SRSF8, ARMH3, TMEM214, HNRNPH1, POFUT1, MED25, TRMT6, LYPLA2, AGPAT3,
TTC31, FAM219B, CEP104, SF3A3, PFDN2, SIN3A, TRIM44, UBE2G2, TMC8, PILRB, MAGED1, CDK5RAP3, NT5C2, PTBP1, KAT2A, SPCS2, ZNF592, POM121C, TAMALIN, AGO1, EDC3, UBTF, DDX42, RPIA, MAP2K7,
KCTD9, APEX1, TBC1D22A, MAP2K3, SETD2, UFD1, TXN2, RAVER1, NFKB1, ACD, ALDH18A1, ERAL1, ARHGAP35, CHERP, PRKCSH, WDR46, TTC24, TCF7, PRDM2, NOM1, FUS, BCL9, DDX27, CAPZB, NME1,
TRANK1, ANP32B, CTDNEP1, MYH10, CTC1, PRKCH, SBK1, ASXL2, SPATA13, ADARB1, ATP11A, KDM6B, TAF15, ACOD1, RTN4, NUS1, PARP4, SRSF5, TRMU, DCTN1, NKTR, SF3B3, JTB, ISG20L2, XPO7,
SLC29A1, COPS7B, TNRC6A, CASC3, BDH1, SUGP2, SH3BP5, CUL4A, PPT1, BRD4, MAGOHB, TOMM6, WDR82, MYT1, WDR27, PNMA1, LUZP1, SEC61A1, PDRG1, FNBP1L, METAP1D, DYNLL2, PRAG1, CORO1C, C20orf96,
MARCKSL1, RBM17, MBD4, PAK4, GGT7, IFRD2, ANXA1, ZSWIM8, USP49, EZH2, ABLIM1, KMT2B, PLEKHB2, UCP2, CHMP4B, RBM15, SMC1A, ATP5F1B, UPF1, TAGLN2, MAP4K4, HIPK2, HNRNPD, SF1, HIVEP3,
BAZ2A, BRD2, MCM3AP, MTHFD1, MDC1, CASP2, KIAA1671, CHD7, CCDC47, PPP1R21, ARF6, HNRNPUL2, DNAJC5, NCBP3, PRPF19, TRA2A, CNOT3, NCOA6, MAP4, UBQLN4, COPA, LRRC59, SART3, RUNX3, GOLT1A,
SEC63, SMG1, YWHAE, LAPTM4A, CCDC92, SON, CEP250, UBP1, SAFB2, PSMB2, PSME3, MTCL2, KLHL29, GPHN, PUM2, SH3PXD2A, TOB2, ZNHIT6, RNPS1, MLXIP, MTG2, NOP14, AFF1, ZFP36L2, AHSA1,
IVD, TAF4, IDS, NSFL1C, AHCYL2, HGSNAT, CROCC, SNX1, CCT3, SAFB, PHF8, BICD1, PDCD11, MACF1, FANCA, CDC25B, GAR1, RNF213, FMNL1, YWHAG, SRSF2, ANP32A, DDX56, FTSJ3, EMD,
LMLN, PABPN1, PABPC1, TSLIG3A, ASPNAT, STXBP2, SEPTIN11, TACC3, PML, KIF3B, SUFU, PITPNM2, WNK1, CREG1, PSMD1, BLTP2, HNRNPM, MYBBP1A, ETV6, EIF3J, CCAR1, AKAP1, HSPBP1, CLCN6, GPATCH4,
USP14, MAP1LC3B, USP7, DDI2, ZNF783, AIDA, MEX3A, PRR14, HNRNPH3, IMMT, SLCO3A1, MARF1, MRPS25, CTNNBL1, PRPF38B, DNAJC11, POGZ, RANBP10, CCDC124, CPOX, KIAA1549, SLC6A4, NOP56, DROSHA, DYNC1LI2,
CDC16, SMARCE1, MTHFD1L, NEK9, FBRSL1, PRDX1, SMG7, MRPL40, KPNB1, TCOF1, DDX5, PHACTR4, ARL4C, TMEM131, MSN, ADCY8, EP300, RPRD1B, TRAPPC1, UROS, DDX1, ZC3HC1, ILRUN, ATP6V0C, NOLC1,
BCL2L11, SNRPA1, UBQLN2, RNF145, SEC24C, LARP4B, MED14, NUP160, POM121, TRIM26, COX5A, YBX3, HCLS1, PELP1, NHP2, PRR3, TCHP, PRKDC, OTUD4, SETD5, SRSF4, IFI16, MYD88, TSPYL4, NUDC,
WDR4, PAXIP1, TENT5C, FBXL18, SARM1, TIMM44, DCTN5, FYCO1, GPR157, KHSRP, XPO5, WIZ, UBE2I, TGOLN2, BRD3, HIPK1, PLAGL1, PROSER1, ZBED3, MRPS5, SLC25A21, MKKS, EWSR1, TIMCC, WRAP73,
KDM2A, TIMELESS, TELO2, HNRNPK, MBD6, VAPB, CEL, WNK2, TMEM164, UBE4B, MMP15, PHGDH, TRAM2, IGF1R, CCDC6, PRR12, EIF3A, ZZEF1, SNRNP70, YWHAQ, TTI1, PABPC1L, TGFB1, VARS1, ADGRL1,
R3HDM1, TBL1X, AHCYL1, LRSAM1, TET3, GLYR1, SIPA1L1, RNF216, HERC2, CKAP4, RAB10, STAU1, AKT1S1, SEC14L3, ST3GAL6, AHDC1, SF3A1, WARS1, MRPS6, CDK4, GATAD2B, PRKCA, UQCC1, WBP11, EIF4EBP2,
SMARCC2, MORC2, RRS1, FOXO3, SUN1, TOX2, USP39, MYO1B, ITSN2, HMCES, ANGEL1, NPRL3, SVIL, ZFAND3, PCNT, ARHGAP30, UBN2, ATP1A4, WASHC2A, TSC22D3, EXTL3, DLGAP4, PRMT5, DIAPH1, PSMB9,
PATL1, DNAJA3, RUNX1, DNAJA1, ABL1, ANAPC5, HNRNPAB, PSMD11, ALDH3A2, PPP3R1, DENND1C, BMP4, TWNK, PITRM1, RUNX2, WASF1, ADI1, GNA12, SSH1, MIDN, KMT2D, RRM2, UMPS, NFATC2IP, CSTF2,
SLC7A1, SDHC, ANTXR1, CUEDC2, ARHGAP33, PDPR, TTPAL, RRP1B, ARF3, ANXA7, TRIM56, TAF1, DST, GART, SRRM2, PRRC2C, MRTO4, DLG5, BMS1, MAML1, SH2B1, PDAP1, CAMK1D, CTPS1, SNAP29,
DKC1, MRPL15, CSNK1D, DNAJB6, SRSF6, TMEM201, CBFA2T3, COASY, HMGB3, MLLT1, FBXW2, DAZAP1, EIF4G3, EIF3C, LRRFIP1, CDK11A, MFN2, ATAT1, NPAS2, GABARAP, DNMT1, USP36, PCBP1, B4GALT5, CCDC86,
WASF2, MPHOSPH8, ERC1, SMAD3, GJD3, BMF, CTR9, MRPL12, TMX4, PARP1, SRP14, ZNF507, CCNK, CAMKK2, PIK3CB, SYNRG, VPS39, VTA1, CNDP2, TATDN2, INTS14, ATP2A2, ZMIZ2, FAM217B, LAMTOR5,
LENG8, BANF1, MEN1, SURF6, GMDS, PODXL, MIURF, OGT, CREB3L2, GMIP, INF2, JRK, FKBP5, PCIF1, ZNF664, PNN, BRPF3, CAMTA2, MRNIP, NBPF8, METTL16, PABIR2, GET3, RAB11FIP4, MARCHF5,
DCLK3, RALGAPB, MAP3K5, RIPOR2, TMEM268, ZSWIM4, RBFOX2, GON4L, RAD54L, ANAPC2, MAPRE1, ULK1, MNT, ITPA, CIRBP, MLKL, YLPM1, DHX9, FAM229A, EP400, LARP1, PBX2, PIP4K2B, KAT6B, ELAVL1,
PPTC7, GPD1L, PANK1, WDR48, ANKFY1, SEC14L1, TOP1, CCAR2, ANKRD13B, HSPA8, CREBBP, TNK2, ZC3H18, PSMC1, SRRT, GNL3L, MON1B, IL7R, ANXA4, MCM6, SPRY4, GOLGA8B, MRFAP1, SETD1A, SKI,
NELFCD, ALDH5A1, ZWINT, DDX3X, BTG1, ZNF318, TOR3A, NAT10, ANKRD52, HUWE1, RPRD2, ATXN1L, E2F3, AREL1, DVL3, AP2B1, TNPO3, RTF2, HSP90AB1, KDSR, AKAP17A, TP53BP1, YKT6, NSD1, SELENOI,
ALG3, PSMB5, UBXN7, ATIC, SOS1, MTA3, CHAMP1, FARSB, SUPV3L1, CELF2, RERE, HMGN2, SMARCD1, DNPEP, MDN1, UBR4, RBM25, NASP, UBE3C, AKIRIN2, SPRED2, MAPKAPK2, TBC1D20, TIRAP, EIF1,
PRRC2B, TAF3, ZCCHC3, PSMF1, USP25, FCF1, ATF7, STX16, TAF1C, GOT2, PMPCA, TRAP1, PITPNB, HNRNPA1, SMAP2, GNPNAT1, PITPNA, SMARCC1

Down-regulated or lower (1208):
ABCA1, ABCC11, ABCG1, ABHD17B, ABTB3, ACAP1, ACAP2, ACOT13, ACOX1, ACSL3, ACTR3, ADAM17, ADAM32, ADAMTS6, ADAMTSL3, ADD3, ADGRG1, ADM, ADPRM, AFF2, AFG2A, AGTPBP1, AIG1, AK4, AKT3,
ALDH6A1, ALDOC, ALKBH3, ALKBH5, ALKBH7, ALOX5AP, AMBRA1, AMFR, AMY2B, ANKRD13A, ANKRD28, ANKRD36, ANKRD36B, ANKRD36C, ANLN, ANO6, ANXA2R, ANXA6, APCDD1, APIP, APLF, APOBEC3G, APOLD1, APPL2, ARFGAP3,
ARG2, ARHGAP12, ARHGAP15, ARHGAP21, ARHGAP5, ARHGDIB, ARHGEF10, ARID5B, ARL5A, ARL5B, ARPP21, ARRDC3, ASH1L, ASS1, ASTN2, ATF3, ATF4, ATF7IP, ATL3, ATM, ATP11B, ATP23, ATP5MC2, ATP5MG, ATP6V1H,
ATP7A, ATP8A1, ATP9B, ATRNL1, ATXN3, B2M, B3GALNT2, B3GALT4, B3GNT2, BACE2, BARD1, BBIP1, BCL2L1, BCL2L13, BEND5, BEST1, BHLHE40, BID, BIRC5, BIVM-ERCC5, BLM, BLOC1S6, BLTP3B, BMP10, BMP2K,
BNIP2, BNIP3, BNIP3L, BORA, BRCA2, BRD10, BRIP1, BROX, BRWD1, BTG2, BUB1, C12orf57, C12orf75, C16orf54, C1GALT1, C1orf21, C1orf54, C5, C6orf89, CA8, CA9, CALM2, CAMK2D, CAMK4, CAMLG,
CARD8, CARHSP1, CASP10, CASP4, CBX4, CCDC15, CCDC171, CCDC18, CCDC7, CCM2, CCNA2, CCNB1IP1, CCNB2, CCND3, CCNG1, CCR8, CCR9, CCSAP, CD1C, CD1E, CD226, CD38, CD47, CD48, CD5,
CD68, CD69, CD84, CD8B, CD96, CD99, CDC25C, CDC40, CDC42, CDC42EP3, CDC42SE2, CDCA7L, CDHR1, CDK17, CDK19, CDKN1B, CDKN1C, CDKN2C, CDKN2D, CDR2, CDT1, CEBPG, CENPC, CENPE, CENPH,
CENPK, CENPL, CENPQ, CENPU, CEP120, CEP128, CEP192, CEP20, CEP295, CEP350, CEP57, CEP57L1, CEP70, CEP97, CERCAM, CFAP20, CFAP68, CHAC1, CHD1, CHD9, CHI3L2, CHST11, CHURC1, CIB2, CILK1,
CLDN1, CLIC1, CLMB, CLMN, CLN5, CLNS1A, CMTR2, CNN3, CNOT2, CNRIP1, CNST, CNTRL, COG6, COL18A1, COMMD6, COQ10B, COX7A2L, COX8A, CPAP, CPEB4, CPLX1, CPNE6, CRABP1, CRADD, CRB1,
CREB3L4, CREBRF, CRKL, CRY1, CRYBB2, CRYBG1, CSKMT, CSNK1A1, CSNK1G3, CT45A10, CTSG, CUL5, CWC15, CXCR4, CXCR6, CXorf38, CYP20A1, CYP3A5, CYP51A1, DAB2, DARS1, DCAF16, DCAF6, DCK, DCP2,
DDB2, DDIT3, DENND1B, DENND3, DENND5A, DEPDC1, DHRS3, DHX58, DIAPH3, DLEU7, DMD, DMXL1, DNAI4, DNAJB1, DNAJB2, DNAJC1, DOCK11, DPYD, DPYSL2, DRAM2, DRAP1, DSG3, DTL, DUSP10, DUSP12,
DUSP16, DUSP2, DYM, DYRK1A, DZIP3, E2F2, EBLN2, ECM2, ECT2, EDEM1, EDEM3, EEF1B2, EEF1D, EEF1G, EEF2, EFNA3, EGLN1, EGR1, EIF2A, EIF2S2, EIF2S3, EIF2S3B, EIF3D, EIF3E, EIF3F,
EIF3H, EIF3L, EIF3M, EIF4A2, EIF4B, ELF2, ELOVL4, ELP4, EMB, EMC4, ENO1, EPHB2, EPHX2, ERAP1, ERBIN, ERCC6L2, ERGIC1, ERI2, ERV3-1, ERVFRD-1, EVI2A, EVI2B, EXOC1, EXPH5, FADS2,
FAM111A, FAM162A, FAM171B, FAM228B, FAM8A1, FANCB, FANCD2, FAT1, FBXL3, FBXL5, FBXO25, FBXO34, FBXW11, FBXW7, FDFT1, FEM1B, FGF23, FGFBP2, FGGY, FIRRM, FLII, FLRT2, FNBP1, FNIP1, FOS,
FOSB, FOXN2, FOXP1, FRG1, FRK, FRS2, FSBP, FXYD2, FXYD6-FXYD2, FYB1, FYCO1, FYRD1, GAB2, GADD45B, GALNT1, GALNT18, GAPDH, GASK1A, GBE1, GDI2, GFI1, GLUL, GMFG, GMNN, GNA15,
GNAQ, GNAZ, GNPDA1, GOLGA3, GOLGA6L25, GOLM2, GPALPP1, GPBP1, GPCPD1, GPR151, GPR174, GPR180, GPR19, GPRC5A, GPSM2, GRK3, GRPEL2, GSTCD, GTF2H2C, GTF3C5, GXYLT2, GYPC, H1-2, H1-3, H1-6,
H2AC11, H2AC12, H2AC14, H2AC20, H2AC21, H2AC25, H2AC4, H2AC6, H2AC7, H2AZ2, H2BC11, H2BC12, H2BC13, H2BC14, H2BC15, H2BC17, H2BC21, H2BC26, H2BC3, H2BC4, H2BC5, H2BC9, H3-3B, H3-7, H3C13,
H3C7, H4C15, HACD4, HACE1, HAPSTR1, HASPIN, HAUS4, HBP1, HBS1L, HDAC5, HDAC9, HDIP1, HELLS, HHLA1, HID1, HIGD2A, HINT1, HIVEP2, HJURP, HLA-A, HLA-B, HLTF, HMGB2, HMMR, HNRNPLL,
HP1BP3, HSD17B11, HSD17B4, HSPA13, HSPA1B, HSPA6, HYLS1, ICOS, IFITM1, IFT70A, IGBP1, IGFBP2, IGFN1, IGLL1, IKZF1, IKZF2, IKZF3, IL10RB, IL16, IL32, IMPDH2, ING4, INPP5B, INSIG1, INSYN2B,
INTS6, IPO5, IRAG2, IRF2BP2, ITFG1, ITGA4, ITGA5, ITGAL, ITGB1, ITGB2, ITGB3BP, ITM2A, ITM2C, ITPR2, ITPRID2, IVNS1ABP, IZUMO4, JADE1, JAM3, JAZF1, JSRP1, JUN, KANSL1, KANSL1L, KANTR,
KATNBL1, KBTBD11, KCNA3, KCNB1, KCNK5, KCNN3, KCTD18, KDM4C, KDM5B, KDM7A, KHDRBS3, KIF15, KIF18A, KIF20A, KIF20B, KIF2C, KIZ, KLHL11, KLHL15, KLHL24, KLHL6, KNL1, KNSTRN, KNTC1, KPNA5,
KRTAP11-1, KYNU, LAPTM5, LCK, LCORL, LDHB, LDLR, LEPROTL1, LGMN, LIG4, LIN54, LIN7C, LMBRD1, LMBRD2, LNPEP, LNPK, LNX2, LOC102724023, LOC112694756, LONP1, LONRF3, LRR1, LRRC28, LRRC37A3, LRRC37B,
LRRK1, LSP1, LYPLAL1, LYRM7, LZTFL1, MAB21L3, MACO1, MAD2L1, MAGED2, MAN1A1, MAN1A2, MAP2K6, MARCHF7, MASTL, MDM2, MDM4, MED13L, MED30, METTL15, METTL18, METTL9, MEX3C, MFAP4, MFF, MGAT4A,
MIB1, MICA, MID1IP1, MIPOL1, MIS18BP1, MKNK2, MLH1, MLLT3, MMADHC, MMP1, MMP11, MMS22L, MND1, MORC3, MORC4, MPHOSPH9, MRC2, MROH8, MRPL13, MRPL57, MRPS31, MS4A6A, MSI2, MSMO1, MTHFD2,
MTR, MUC16, MUC2, MUC3B, MUC4, MUC6, MUSK, MXD3, MXI1, MYCBP2, MYL12A, MYLK3, MYO18B, MYO9A, MYT1L, MZB1, N4BP2L1, N4BP2L2, NAB1, NACA, NBAS, NBEAL1, NCKAP1, NCOA4, NCOR2,
NDRG1, NDUFB4, NDUFS1, NECTIN3, NEDD1, NEDD4, NEDD9, NEIL3, NEMP2, NETO2, NF2, NFATC4, NGLY1, NHLRC4, NKAIN3, NMNAT3, NMT2, NOPCHAP1, NOTCH4, NPC2, NPM1, NPPC, NR3C1, NREP, NRIP1,
NRN1, NRXN1, NT5C3A, NUCB2, NUCKS1, NUDT18, NUF2, NUP155, NUP35, NUP43, NUP54, NUP58, NUP98, NUPR1, NUSAP1, OAS1, OGN, OIP5, OLA1, OMA1, OPHN1, OR10K1, OR2AT4, OR2M3, OR4F17,
OR52I2, OR56A4, OR5AS1, OR6B1, OR6Y1, OSBPL5, OSBPL8, OTOF, P2RY8, P4HA1, P4HA2, PAFAH1B2, PAFAH2, PALM2AKAP2, PALS2, PANK3, PARD3, PARD6B, PCDHB11, PCM1, PCMTD1, PCSK5, PDE6D, PDGFA, PDIK1L,
PDK3, PDPK1, PECR, PEDS1, PELI2, PFKFB4, PGK1, PGLYRP3, PGM2L1, PHF3, PHF7, PHKB, PIBF1, PIGU, PIK3CA, PIK3R5, PIM2, PJA2, PKNOX2, PKP1, PLCG2, PLCL1, PLD5, PLEKHA3, PLPP1,
PNKD, PNRC1, POF1B, POLGARF, POLR1D, POMK, POU3F2, PPFIA4, PPM1A, PPM1D, PPM1K, PPME1, PPP1R15A, PPP1R3B, PPP2R5C, PPP6C, PPP6R3, PRC1, PRCP, PRELID3B, PRIM1, PRIM2, PRKCB, PRKCQ, PRRX1,
PRUNE2, PSEN2, PSG4, PSMG2, PSPC1, PTAR1, PTCH2, PTCRA, PTDSS1, PTEN, PTMA, PTPN2, PTPN22, PTPN4, PTPRC, PTPRN, PTTG1, PTTG1IP, PXYLP1, QPRT, RAB33B, RAB37, RAB3GAP1, RAB6A, RABGAP1L,
RACGAP1, RACK1, RAD18, RAD21, RADX, RAG1, RAP1GDS1, RAP2A, RAPGEF5, RAPGEF6, RASEF, RASGEF1B, RASGRP1, RASSF6, RB1, RB1CC1, RBM12, RBM15, RBMX, RBMX2, RCOR2, RCSD1, RELL1, RETREG3, REXO5,
RFTN1, RFX2, RGCC, RGS9BP, RHOB, RHOC, RICTOR, RLF, RLIM, RMDN1, RMI2, RMND5A, RNASEH2A, RNASEH2B, RNF103-CHMP3, RNF13, RNF139, RNF141, RNF169, RNF19A, RO60, ROPN1B, RORA, RORB, RPA3,
RPL10A, RPL11, RPL12, RPL13A, RPL15, RPL17-C18orf32, RPL18, RPL18A, RPL19, RPL21, RPL22L1, RPL23, RPL23A, RPL26, RPL27A, RPL29, RPL3, RPL30, RPL31, RPL32, RPL34, RPL35, RPL35A, RPL36, RPL36A,
RPL36AL, RPL37, RPL37A, RPL38, RPL39, RPL39L, RPL4, RPL41, RPL5, RPL6, RPL7, RPL7A, RPL9, RPLP2, RPS10, RPS11, RPS12, RPS13, RPS14, RPS15, RPS15A, RPS17, RPS18, RPS19, RPS2,
RPS20, RPS23, RPS24, RPS25, RPS26, RPS27, RPS27A, RPS29, RPS3, RPS3A, RPS4X, RPS6, RPS8, RRAGD, RRM1, RSBN1, RSL24D1, RSRC1, RTTN, RUBCNL, S100A6, SACK1F, SAMD12, SAMD13, SAMSN1,
SAMTOR, SAP30, SATL1, SBF2, SCAF8, SCLT1, SDCCAG8, SDE2, SELE, SELENOT, SELL, SENP5, SEPTIN6, SEPTIN7, SERGEF, SERINC5, SERPINB9, SERTAD2, SESN3, SETD3, SF3B1, SFR1, SH2D1A, SH2D3C, SHISA2,
SIAE, SIAH2, SIL1, SINHCAF, SKA2, SKA3, SKAP1, SKIC3, SLAIN1, SLC14A1, SLC19A1, SLC25A15, SLC29A4, SLC38A2, SLC39A10, SLC39A8, SLC39A9, SLC40A1, SLC4A7, SLC5A3, SLC7A11, SLC7A3, SLC8A1, SLC9D1, SLCO1A2,
SLCO1B1, SLF1, SLU7, SMAD2, SMAD4, SMAD7, SMCHD1, SMIM19, SMIM26, SMPD3, SNAPC3, SNRK, SNX13, SNX20, SOCS3, SOX4, SOX5, SP3, SP4, SPAG9, SPC24, SPG11, SPON2, SPPL2A, SRBD1,
SREBF1, SRPK2, SSBP2, SSR2, SSR3, ST13, ST3GAL5, ST7L, ST8SIA4, STAG2, STAM, STARD4, STAT1, STIL, STK17B, STK39, STRBP, STRN3, STS, SUMO2, SUSD3, SYAP1, SYNE2, SYNE3, SYNJ2BP-COX16,
TAF1B, TAPT1, TARS1, TBC1D10A, TBC1D31, TBC1D32, TBC1D8B, TBL1XR1, TCAIM, TCEANC, TCF12, TCP11L2, TDRD3, TENM1, TENT2, TET1, TET2, TEX19, TFDP2, TGDS, THAP12, THEMIS, THRA, THSD7A, THSD8,
TIFA, TIGD1, TIMP2, TIPARP, TIPRL, TKT, TLCD4, TLE4, TM6SF1, TM9SF2, TMED4, TMED7, TMEM106B, TMEM107, TMEM116, TMEM123, TMEM135, TMEM187, TMEM256, TMEM258, TMEM41B, TMEM45A, TMEM59, TMEM65, TMEM71,
TMEM72, TMEM97, TMIGD2, TMPO, TMSB4X, TNF, TNFAIP3, TNFAIP8, TNFRSF21, TNFRSF6B, TNFSF10, TNRC6B, TOP2A, TOPBP1, TOR1AIP2, TPI1, TPT1, TRAPPC2, TRAT1, TRIM33, TRIM37, TRPM5, TRPT1, TSEN15, TSHR,
TTC17, TTC7A, TTK, TXNDC12, UBA2, UBA6, UBC, UBE2D3, UBE2E2, UBE2F, UBE2J1, UBE2T, UBR1, UIMC1, UQCRB, UQCRHL, USP11, USP25, USP32, UTP14C, UTY, UXT, VAMP3, VAPA, VAT1,
VAV1, VCF1, VDAC1, VEGFA, VEZF1, VLDLR, VMA21, VPS37A, VRK1, WDFY1, WDPCP, WDR76, WSB1, WT1, YAF2, YES1, YPEL1, YPEL4, YPEL5, ZAN, ZBTB10, ZBTB2, ZBTB20, ZBTB25, ZBTB3,
ZBTB41, ZBTB44, ZC3H11D, ZC3H6, ZEB1, ZEB2, ZFP1, ZGRF1, ZIK1, ZKSCAN2, ZMYM1, ZMYM2, ZMYM5, ZNF100, ZNF101, ZNF121, ZNF124, ZNF148, ZNF155, ZNF160, ZNF184, ZNF25, ZNF250, ZNF267, ZNF273,
ZNF277, ZNF28, ZNF280D, ZNF367, ZNF395, ZNF423, ZNF429, ZNF43, ZNF430, ZNF438, ZNF441, ZNF451, ZNF460, ZNF484, ZNF486, ZNF493, ZNF506, ZNF519, ZNF543, ZNF548, ZNF551, ZNF557, ZNF559, ZNF562, ZNF587B,
ZNF627, ZNF644, ZNF652, ZNF654, ZNF66, ZNF665, ZNF678, ZNF680, ZNF681, ZNF714, ZNF717, ZNF724, ZNF726, ZNF728, ZNF730, ZNF736, ZNF737, ZNF738, ZNF765, ZNF766, ZNF772, ZNF799, ZNF805, ZNF808, ZNF816,
ZNF831, ZNF845, ZNF85, ZNF91, ZNF92, ZNF93, ZRANB3, ZSCAN25

Study: GSE182680, GSE182683
